# adipiodone

Organism: Homo sapiens
Source: DSigDB
Evidence: expression signature from Connectivity Map microarrays

Down in HL60 cells (1):
RPL37A

Up in MCF7 cells (1):
IFI6
